Set: CPC015 A549 24H-fluvastatin-10.0
Species: Homo sapiens
Database: Enrichr library LINCS L1000 Chem Pert
Set type: genes differentially expressed after treatment with a drug or compound
Resource: https://clue.io/

Up-regulated or higher (78):
- OXA1L (OXA1L mitochondrial inner membrane insertase)
- ARAP2 (ArfGAP with RhoGAP domain, ankyrin repeat and PH domain 2)
- CASP10 (caspase 10)
- DPM2 (dolichyl-phosphate mannosyltransferase subunit 2, regulatory)
- H1-10 (H1.10 linker histone)
- ARHGAP12 (Rho GTPase activating protein 12)
- PKP3 (plakophilin 3)
- HEMK1 (HemK methyltransferase 1, mitochondrial release factors N(5)-glutamine)
- RETREG2 (reticulophagy regulator family member 2)
- HLTF (helicase like transcription factor)
- AVIL (advillin)
- PROS1 (protein S)
- CHD3 (chromodomain helicase DNA binding protein 3)
- HBS1L (HBS1 like translational GTPase)
- CD4 (CD4 molecule)
- EHD1 (EH domain containing 1)
- ATP2A3 (ATPase sarcoplasmic/endoplasmic reticulum Ca2+ transporting 3)
- BIK (BCL2 interacting killer)
- KCTD5 (potassium channel tetramerization domain containing 5)
- BHLHE40 (basic helix-loop-helix family member e40)
- CCL19 (C-C motif chemokine ligand 19)
- CLN5 (CLN5 lysosomal BMP synthase)
- MISP (mitotic spindle positioning)
- PUM2 (pumilio RNA binding family member 2)
- DTL (denticleless E3 ubiquitin protein ligase adapter)
- AMACR (alpha-methylacyl-CoA racemase)
- CELF3 (CUGBP Elav-like family member 3)
- FBXO11 (F-box protein 11)
- CAV2 (caveolin 2)
- FAM184A (family with sequence similarity 184 member A)
- NMT1 (N-myristoyltransferase 1)
- DOCK6 (dedicator of cytokinesis 6)
- CGREF1 (cell growth regulator with EF-hand domain 1)
- WIPI1 (WD repeat domain, phosphoinositide interacting 1)
- GAR1 (GAR1 ribonucleoprotein)
- COX7A2 (cytochrome c oxidase subunit 7A2)
- NOC2L (NOC2 like nucleolar associated transcriptional repressor)
- RPAP1 (RNA polymerase II associated protein 1)
- DST (dystonin)
- AK2 (adenylate kinase 2)
- CD33 (CD33 molecule)
- GOLGA2 (golgin A2)
- ATP6V0E1 (ATPase H+ transporting V0 subunit e1)
- EIF1AX (eukaryotic translation initiation factor 1A X-linked)
- DUSP22 (dual specificity phosphatase 22)
- TIPARP (TCDD inducible poly(ADP-ribose) polymerase)
- USP14 (ubiquitin specific peptidase 14)
- BRME1 (break repair meiotic recombinase recruitment factor 1)
- CD93 (CD93 molecule)
- ERGIC3 (ERGIC and golgi 3)
- NNT (nicotinamide nucleotide transhydrogenase)
- ESR1 (estrogen receptor 1)
- HNRNPL (heterogeneous nuclear ribonucleoprotein L)
- CYP39A1 (cytochrome P450 family 39 subfamily A member 1)
- NOS3 (nitric oxide synthase 3)
- CASP6 (caspase 6)
- GPATCH8 (G-patch domain containing 8)
- ASCL1 (achaete-scute family bHLH transcription factor 1)
- TRIM13 (tripartite motif containing 13)
- AKT3 (AKT serine/threonine kinase 3)
- DENR (density regulated re-initiation and release factor)
- ARID1A (AT-rich interaction domain 1A)
- ACTL7A (actin like 7A)
- ADD3 (adducin 3)
- GABRP (gamma-aminobutyric acid type A receptor subunit pi)
- B4GALT1 (beta-1,4-galactosyltransferase 1)
- DNAH17 (dynein axonemal heavy chain 17)
- CRH (corticotropin releasing hormone)
- LYRM1 (LYR motif containing 1)
- TARBP1 (tRNA guanosine 2 -O-methyltransferase TARBP1)
- GLP2R (glucagon like peptide 2 receptor)
- MIF (macrophage migration inhibitory factor)
- FYN (FYN proto-oncogene, Src family tyrosine kinase)
- ATF4 (activating transcription factor 4)
- ERAP1 (endoplasmic reticulum aminopeptidase 1)
- HNRNPH2 (heterogeneous nuclear ribonucleoprotein H2)
- B3GALT1 (beta-1,3-galactosyltransferase 1)
- AKAP13 (A-kinase anchoring protein 13)

Down-regulated or lower (54):
- PIGB (phosphatidylinositol glycan anchor biosynthesis class B)
- SH3BP5 (SH3 domain binding protein 5)
- CBFA2T2 (CBFA2/RUNX1 partner transcriptional co-repressor 2)
- NR4A3 (nuclear receptor subfamily 4 group A member 3)
- IFNA14 (interferon alpha 14)
- DR1 (down-regulator of transcription 1)
- IMPG1 (interphotoreceptor matrix proteoglycan 1)
- PRPF18 (pre-mRNA processing factor 18)
- COPE (coat protein complex I subunit epsilon)
- AURKA (aurora kinase A)
- GAPDH (glyceraldehyde-3-phosphate dehydrogenase)
- PIGF (phosphatidylinositol glycan anchor biosynthesis class F)
- BCLAF1 (BCL2 associated transcription factor 1)
- SLC5A6 (solute carrier family 5 member 6)
- KCNH4 (potassium voltage-gated channel subfamily H member 4)
- AVEN (apoptosis and caspase activation inhibitor)
- ATP2B4 (ATPase plasma membrane Ca2+ transporting 4)
- LMX1B (LIM homeobox transcription factor 1 beta)
- KIF14 (kinesin family member 14)
- PPWD1 (peptidylprolyl isomerase domain and WD repeat containing 1)
- ZNF862 (zinc finger protein 862)
- KIF17 (kinesin family member 17)
- IFT81 (intraflagellar transport 81)
- CORIN (corin, serine peptidase)
- TSPAN4 (tetraspanin 4)
- KIR3DL1 (killer cell immunoglobulin like receptor, three Ig domains and long cytoplasmic tail 1)
- CHD7 (chromodomain helicase DNA binding protein 7)
- STAT5B (signal transducer and activator of transcription 5B)
- ADCK2 (aarF domain containing kinase 2)
- CAPN10 (calpain 10)
- ARHGAP28 (Rho GTPase activating protein 28)
- HUNK (hormonally up-regulated Neu-associated kinase)
- GUCY1A2 (guanylate cyclase 1 soluble subunit alpha 2)
- CHRNA4 (cholinergic receptor nicotinic alpha 4 subunit)
- CCR1 (C-C motif chemokine receptor 1)
- IKBKB (inhibitor of nuclear factor kappa B kinase subunit beta)
- HUS1 (HUS1 checkpoint clamp component)
- KPNA3 (karyopherin subunit alpha 3)
- IL12A (interleukin 12A)
- BMP15 (bone morphogenetic protein 15)
- ABCG1 (ATP binding cassette subfamily G member 1)
- IDH3G (isocitrate dehydrogenase (NAD(+)) 3 non-catalytic subunit gamma)
- TMEM109 (transmembrane protein 109)
- TIMM17B (translocase of inner mitochondrial membrane 17B)
- CHD8 (chromodomain helicase DNA binding protein 8)
- SHTN1 (shootin 1)
- PPID (peptidylprolyl isomerase D)
- OXCT1 (3-oxoacid CoA-transferase 1)
- ITGB5 (integrin subunit beta 5)
- ASS1 (argininosuccinate synthase 1)
- XBP1 (X-box binding protein 1)
- IER3IP1 (immediate early response 3 interacting protein 1)
- KCNG1 (potassium voltage-gated channel modifier subfamily G member 1)
- ICE1 (interactor of little elongation complex ELL subunit 1)
